Organism: Mus musculus
Source: Enrichr library HDSigDB Mouse 2021
Set type: gene signatures collected for Huntington's disease research
Resource: https://www.hdinhd.org/

Genes (90):
- Abca1 (ATP-binding cassette, sub-family A member 1)
- Acy3 (aminoacylase 3)
- Aff2 (AF4/FMR2 family, member 2)
- Angpt1 (angiopoietin 1)
- Apod (apolipoprotein D)
- Armc8 (armadillo repeat containing 8)
- Atad2b (ATPase family, AAA domain containing 2B)
- Bmi1 (Bmi1 proto-oncogene, polycomb ring finger)
- Bmp4 (bone morphogenetic protein 4)
- Bmp5 (bone morphogenetic protein 5)
- Brca1 (breast cancer 1, early onset)
- Bst2 (bone marrow stromal cell antigen 2)
- Capn10 (calpain 10)
- Cbx4 (chromobox 4)
- Ccnd1 (cyclin D1)
- Ccnd2 (cyclin D2)
- Cd70 (CD70 antigen)
- Cd82 (CD82 antigen)
- Cep89 (centrosomal protein 89)
- Cga (glycoprotein hormones, alpha subunit)
- Chdh (choline dehydrogenase)
- Cidea (cell death-inducing DNA fragmentation factor, alpha subunit-like effector A)
- Cks1b (CDC28 protein kinase 1b)
- Cks2 (CDC28 protein kinase regulatory subunit 2)
- Cntn6 (contactin 6)
- Cp (ceruloplasmin)
- Crabp2 (cellular retinoic acid binding protein II)
- Dpyd (dihydropyrimidine dehydrogenase)
- Eif2ak2 (eukaryotic translation initiation factor 2-alpha kinase 2)
- Etfbkmt (electron transfer flavoprotein beta subunit lysine methyltransferase)
- Fmod (fibromodulin)
- Gadd45gip1 (growth arrest and DNA-damage-inducible, gamma interacting protein 1)
- Gbp11 (guanylate binding protein 11)
- Gbp2b (guanylate binding protein 2b)
- Guf1 (GUF1 homolog, GTPase)
- H2ac4 (H2A clustered histone 4)
- Habp4 (hyaluronic acid binding protein 4)
- Hfe (homeostatic iron regulator)
- Ifi27l2b (interferon, alpha-inducible protein 27 like 2B)
- Ifi35 (interferon-induced protein 35)
- Ifi44 (interferon-induced protein 44)
- Ifit1bl1 (interferon induced protein with tetratricpeptide repeats 1B like 1)
- Ifit3 (interferon-induced protein with tetratricopeptide repeats 3)
- Ifitm2 (interferon induced transmembrane protein 2)
- Igfbp2 (insulin-like growth factor binding protein 2)
- Irf7 (interferon regulatory factor 7)
- Isg15 (ISG15 ubiquitin-like modifier)
- Lgals3bp (lectin, galactoside-binding, soluble, 3 binding protein)
- Lgals9 (lectin, galactose binding, soluble 9)
- Lman1 (lectin, mannose-binding, 1)
- Lpcat2 (lysophosphatidylcholine acyltransferase 2)
- Marcks (myristoylated alanine rich protein kinase C substrate)
- Mri1 (methylthioribose-1-phosphate isomerase 1)
- Mrln (myoregulin)
- Nfe2l3 (nuclear factor, erythroid derived 2, like 3)
- Nfya (nuclear transcription factor-Y alpha)
- Npat (nuclear protein in the AT region)
- Ogn (osteoglycin)
- Onecut2 (one cut domain, family member 2)
- Parp12 (poly (ADP-ribose) polymerase family, member 12)
- Parp9 (poly (ADP-ribose) polymerase family, member 9)
- Pdpn (podoplanin)
- Pla2g4a (phospholipase A2, group IVA (cytosolic, calcium-dependent))
- Pla2g5 (phospholipase A2, group V)
- Pld6 (phospholipase D family member 6)
- Pmm2 (phosphomannomutase 2)
- Polr2a (polymerase (RNA) II (DNA directed) polypeptide A)
- Prg4 (proteoglycan 4 (megakaryocyte stimulating factor, articular superficial zone protein))
- Psmb8 (proteasome (prosome, macropain) subunit, beta type 8 (large multifunctional peptidase 7))
- Rasgrf1 (RAS protein-specific guanine nucleotide-releasing factor 1)
- Rbis (ribosomal biogenesis factor)
- Rgs13 (regulator of G-protein signaling 13)
- Rps20 (ribosomal protein S20)
- Rtp4 (receptor transporter protein 4)
- Samd9l (sterile alpha motif domain containing 9-like)
- Sema3d (sema domain, immunoglobulin domain (Ig), short basic domain, secreted, (semaphorin) 3D)
- Sfmbt2 (Scm-like with four mbt domains 2)
- Sin3b (transcriptional regulator, SIN3B (yeast))
- Slc5a5 (solute carrier family 5 (sodium iodide symporter), member 5)
- Smoc1 (SPARC related modular calcium binding 1)
- Taf15 (TATA-box binding protein associated factor 15)
- Tcerg1 (transcription elongation regulator 1 (CA150))
- Tpx2 (TPX2, microtubule-associated)
- Trim25 (tripartite motif-containing 25)
- Trnau1ap (tRNA selenocysteine 1 associated protein 1)
- Usp18 (ubiquitin specific peptidase 18)
- Xaf1 (XIAP associated factor 1)
- Xpa (xeroderma pigmentosum, complementation group A)
- Zc3hav1 (zinc finger CCCH type, antiviral 1)
- Zmym3 (zinc finger, MYM-type 3)

Gene set: Genes Up-Regulated In Expression In Cerebrum Of 27 Wk R6/1 HD Mice GSE3621
Study: GSE3621
